Organism: Rattus norvegicus
Source: Enrichr library Drug Perturbations from GEO 2014
Set type: genes differentially expressed after treatment with a drug or compound
Resource: http://www.ncbi.nlm.nih.gov/geo/

Up-regulated or higher (61):
1375676_AT, 1383212_AT, AA944323, AA963228, AI008409, AI385237, AI556642, Arpp19, Atp5f1c, AW527690, BE104102, BE110655, BI282819, BI292687, Cdc42, Cdh22, Cmpk1, Cops6, Cplx1, Ctss, Eef1a2, Egr1, Fam107a, Gabarapl1, Homer1,
Hsp90aa1, Hspa5, Ina, Kif5c, Lamp5, Lasp1, LOC100360491, LOC257642, Mbp, Mgll, Mpped1, Mt3, Ndufb9, Nefm, Nrn1, Nsf, Opcml, Pdp1, Polr3k, Ptgds, R3hdm1, Rnf14, Rpl3, Rps11, Slc24a2,
Snurf, Sst, Strap, Sv2a, Synj1, Tcf4, Tf, Ubb, Ube2k, Ywhab, Zfp365

Down-regulated or lower (99):
- Ndn (necdin, MAGE family member)
- Rtn1 (reticulon 1)
- Ncdn (neurochondrin)
- Arf3 (ARF GTPase 3)
- AA799542
- Ndrg4 (NDRG family member 4)
- Mef2c (myocyte enhancer factor 2C)
- Rpl31 (ribosomal protein L31)
- Serpini1 (serpin family I member 1)
- AA943569
- Dnm1 (dynamin 1)
- Fth1 (ferritin heavy chain 1)
- Sptan1 (spectrin, alpha, non-erythrocytic 1)
- Psap (prosaposin)
- Bsn (bassoon (presynaptic cytomatrix protein))
- Gad1 (glutamate decarboxylase 1)
- Tmem130 (transmembrane protein 130)
- Pebp1 (phosphatidylethanolamine binding protein 1)
- Mapt (microtubule-associated protein tau)
- Tusc3 (tumor suppressor candidate 3)
- App (amyloid beta precursor protein)
- Ywhag (tyrosine 3-monooxygenase/tryptophan 5-monooxygenase activation protein, gamma)
- Slc12a5 (solute carrier family 12 member 5)
- Prnp (prion protein)
- Mllt11 (MLLT11, transcription factor 7 cofactor)
- Cldn11 (claudin 11)
- Dynll1 (dynein light chain LC8-type 1)
- Eno1 (enolase 1)
- Nptxr (neuronal pentraxin receptor)
- Pcp4 (Purkinje cell protein 4)
- Akr1a1 (aldo-keto reductase family 1 member A1)
- Atp1a1 (ATPase Na+/K+ transporting subunit alpha 1)
- Bcat1 (branched chain amino acid transaminase 1)
- BM384151
- Atp2a2 (ATPase sarcoplasmic/endoplasmic reticulum Ca2+ transporting 2)
- AI233361
- Pfn2 (profilin 2)
- Tubb2a (tubulin, beta 2A class IIa)
- Ly6h (lymphocyte antigen 6 family member H)
- Aldoa (aldolase, fructose-bisphosphate A)
- Ap2m1 (adaptor related protein complex 2 subunit mu 1)
- Rps17 (ribosomal protein S17)
- Ywhah (tyrosine 3-monooxygenase/tryptophan 5-monooxygenase activation protein, eta)
- Rpl18a (ribosomal protein L18A)
- BE115243
- Tmsb4x (thymosin beta 4, X-linked)
- Calm3 (calmodulin 3)
- BG662579
- Slc22a17 (solute carrier family 22, member 17)
- Rps3 (ribosomal protein S3)
- Tpt1 (tumor protein, translationally-controlled 1)
- Arpp21 (cAMP regulated phosphoprotein 21)
- Actg1 (actin, gamma 1)
- Tuba1b (tubulin, alpha 1B)
- Fau (FAU ubiquitin like and ribosomal protein S30 fusion)
- Gabarapl2 (GABA type A receptor associated protein like 2)
- Ddx3x (DEAD-box helicase 3, X-linked)
- Sqstm1 (sequestosome 1)
- Rnasek (ribonuclease K)
- Nckap1 (NCK-associated protein 1)
- Arc (activity-regulated cytoskeleton-associated protein)
- Cox7a2 (cytochrome c oxidase subunit 7A2)
- Ckb (creatine kinase B)
- Sparcl1 (SPARC like 1)
- Scn4b (sodium voltage-gated channel beta subunit 4)
- Ppp3r1 (protein phosphatase 3, regulatory subunit B, alpha)
- Rps2-ps42 (ribosomal protein S2, pseudogene 42)
- BI274450
- BI292028
- Cnp (2',3'-cyclic nucleotide 3' phosphodiesterase)
- AI236027
- Fos (Fos proto-oncogene, AP-1 transcription factor subunit)
- Nr1d2 (nuclear receptor subfamily 1, group D, member 2)
- Ociad1 (OCIA domain containing 1)
- Glrb (glycine receptor, beta)
- Cltc (clathrin heavy chain)
- Gpx4 (glutathione peroxidase 4)
- Hbb-bt (hemoglobin, beta adult t chain)
- Calm1 (calmodulin 1)
- Gria2 (glutamate ionotropic receptor AMPA type subunit 2)
- Septin5 (septin 5)
- Ctnnb1 (catenin beta 1)
- Rplp1 (ribosomal protein lateral stalk subunit P1)
- Gapdh (glyceraldehyde-3-phosphate dehydrogenase)
- Snrpn (small nuclear ribonucleoprotein polypeptide N)
- Hpcal4 (hippocalcin-like 4)
- Atp6ap2 (ATPase H+ transporting accessory protein 2)
- Actb (actin, beta)
- Rpl35 (ribosomal protein L35)
- Ppp3ca (protein phosphatase 3 catalytic subunit alpha)
- Eif4a2 (eukaryotic translation initiation factor 4A2)
- BG666712
- Synpr (synaptoporin)
- Vxn (vexin)
- Calm2 (calmodulin 2)
- Eef1a1l1 (eukaryotic translation elongation factor 1 alpha 1 like 1)
- Clstn1 (calsyntenin 1)
- Hmgb1-ps33 (high-mobility group box 1, pseudogene 33)
- Nr4a1 (nuclear receptor subfamily 4, group A, member 1)

Gene set: levetiracetam rattus norvegicus gpl1355 frontal cortex gds1864 chdir
Study: GDS1864
